# MGS1310 Murine left ventricle age30wk v newborn GSE51483

Organism: Mus musculus
Source: Enrichr library SysMyo Muscle Gene Sets
Set type: genes differentially expressed in disease samples or models against controls
Resource: http://sys-myo.rhcloud.com/

Down-regulated or lower (203):
4930579G24Rik, Abracl, Acot2, Actr3, Aldh1a2, Aldh1b1, Anln, Arl6ip1, Arl6ip6, Armcx2, Armcx4, Arxes2, Asf1b, Atad2, Aurka, Aurkb, Bex3, Bora, Bub1, Bub1b, Ccn4, Ccna2, Ccnb1, Ccne1, Cd109,
Cd1d1, Cdc20, Cdca3, Cdca5, Cdca8, Cdk1, Cdk4, Cdkn2d, Cdkn3, Cenpc1, Cenpe, Cenpi, Cenpk, Cenpn, Cenpp, Cenpt, Cenpw, Cers6, Cetn3, Cfap20, Chek1, Chsy1, Cip2a, Cited1, Ckap2,
Ckap2l, Cks1b, Clca3a1, Clic1, Col18a1, Cox6a1, Cox6b2, Cox8a, Cpa1, Csrp2, Dck, Ddx39b, Dtymk, Ect2, Eid1, Eif4ebp1, Epb41l3, Esco2, Evl, Ezh2, Fbxo5, Fbxo9, Fkbp10, Fnbp1l, Fzd2,
Gins1, Gins2, Gm11451, Gnai1, Gpsm2, Gtf2e2, H19, H2ax, H2az1, Hacd1, Haspin, Heph, Hey2, Hirip3, Hmgb2, Hnrnpab, Idh3b, Igf2, Igf2bp3, Ilk, Itm2a, Jpt1, Kcne1, Kif11, Kif20a,
Kif22, Kif23, Klhdc3, Knl1, Knstrn, Kntc1, Lig1, Lin9, Lmnb1, Lpar3, Lsm8, Maged2, Mcm2, Mcm3, Mcm5, Mcm6, Mcm7, Mest, Mex3b, Mis18a, Myl9, Ncaph, Nek2, Nipsnap3b, Nrep,
Nrk, Nt5dc2, Nuf2, Oip5, Orc6, Pbk, Pcbd1, Pdk3, Pdlim1, Peg3, Pfn1, Phldb2, Plk1, Plk4, Pold2, Pole2, Popdc1, Ppic, Prc1, Prim1, Prkag2, Prmt1, Psip1, Ptn, Pttg1,
Racgap1, Rad51ap1, Ranbp1, Rfc3, Rfc4, Rrm2, Sap30, Scarb1, Shcbp1, Slc38a4, Slitrk4, Smarca1, Smc2, Smc4, Smyd2, Snhg5, Snn, Snrpd1, Spata24, Spc24, Spc25, Spdl1, Stil, Tacc3, Tceal7,
Tceal8, Tceal9, Tcf19, Tead2, Tipin, Tk1, Tlcd3a, Tmem132a, Tmem255a, Tmem71, Tmpo, Tnni1, Top2a, Tpx2, Trib2, Trip13, Tspan6, Ttk, Tubb5, Tubb6, Tusc3, Txndc12, Uhrf1, Vash2, Zc3hav1l,
Zcchc3, Zdhhc2, Zwilch

Study: GSE51483
